Organism: Homo sapiens
Source: Enrichr library Table Mining of CRISPR Studies
Set type: hits from tables of published CRISPR screens

Genes (10):
OLFM4, PLA2G1B, LGR5, SLC28A2, RASSF5, STC2, CLU, GPC3, NR2E3, ANXA1

Gene set: Weeks organoids intestinal aged epithelial, PMC6279747 (Table1)
Study: PMC6279747
